Organism: Homo sapiens
Source: Enrichr library LINCS L1000 Chem Pert
Set type: genes differentially expressed after treatment with a drug or compound
Resource: https://clue.io/

Up-regulated or higher (117):
FOXO4 TMEM59 TIPARP PBXIP1 GCC2 MBP BTG1 CRIP1 LAMP2 MAP7 CYTH1 SH3BGRL CHN2 UBE2B ST6GAL1 FAXDC2 SERINC1 MIA3 SLC39A6 AZGP1 HMOX1 WDTC1 LGALS8 YPEL5 DNAJC12
CD46 HECA SELENOP DNAJB2 IFITM1 TPP1 EXPH5 LXN CTSV GPR137B ALDH6A1 KLHDC2 HCLS1 MTUS1 ABAT KCNJ2 MED13L FAM8A1 H1-2 PIK3IP1 SASH1 RTN2 MAN2A1 TSC22D3 BAZ2B
KRAS N4BP2L1 CCNG2 TFF3 H2BC5 GRAMD1C LMBRD1 ERBB3 SOS2 CDKN1C AQP3 CBX7 PLEKHA5 RALGDS ARID5B PINK1 KLHL24 ANKRA2 ARMCX1 INSR CDKN1B LY75 CLU CCDC28A CYFIP2
NBR1 SQSTM1 CREBL2 MYO1D ANK3 NEAT1 LRP10 HBP1 ESR1 PLSCR4 H1-0 SORL1 NCOA2 RAB31 TACC1 ANKRD10 DST TMT1A CAMLG NAV2 PLPP3 HSD17B11 GLUL ABHD4 ADIRF
CPVL GRN CA11 TMEM50A ENPP2 RB1CC1 MVP SOX4 IDS SWAP70 BCAM LY96 ERBB4 REEP1 POLR1D MYO6 QPRT

Down-regulated or lower (118):
MRPL17, RFC2, SLPI, CD24, AK4, HSPA8, MPHOSPH6, CAV2, HILPDA, LPL, RFC5, TUBB2A, NUCKS1, TPM1, FABP5, CSE1L, ENO1, BZW2, NOP56, AKAP12, PGK1, CENPN, NOP16, AK2, RANBP1,
LRRC59, FAH, RRM1, TRIP13, CAV1, PAICS, PNP, MCM3, MRPL12, DBI, IFRD2, ADGRG2, GPI, TUBB3, DSCC1, LRP8, MYBL2, CCT2, TFRC, KCNG1, NR2F6, TGFA, GAL, SPC25, SHCBP1,
RRM2, MSH6, PFKP, SRSF7, NME1, FEN1, NOLC1, MCM2, EXOSC2, RFC4, TIPIN, ZWINT, TM4SF1, RBM3, PRMT1, CDK4, MCM6, TUBB, PPARG, DTL, CYP1B1, RIOX2, PGC, TUBG1, MCM10,
SRM, TYMS, AKR1C3, SYNM, ATAD2, MRTO4, GINS2, CTPS1, RAD51, GSDME, MCM4, GINS1, S100A7, EXOSC8, PIK3C2B, LAPTM4B, CDC25A, PSME3, PGM1, MCM7, FOSL1, DKK1, VRK1, AKR1B10, CD36,
DNAJC9, CDC45, HCAR3, G0S2, QRSL1, CAVIN1, RFC3, PEG10, ACTG2, MYBL1, CYCS, SFN, S100A9, BNIP3, ODC1, TSPAN8, CDC6, CES1

Set: LJP006 BT20 24H-ZSTK-474-3.33
